BHLHA15 KO MOUSE GSE34232 CREEDSID GENE 172 UP
Mus musculus (genes given as human orthologs), ChEA3 benchmark signatures

Content: genes that go up after a single transcription factor is knocked out, knocked down or overexpressed (GEO study)

Genes (244):
GALK1, DHDH, SLC18A2, SCRN3, HPGD, ACADL, MEST, PIPOX, TNFAIP8, ABCG5, FKBP9, NDUFAF5, ASB11, CAT, PCMTD2, SDHD, C1QA, CXCL13, TMEM50B, CRACR2B, BRCA1, PDIK1L, ARL10, INTS12, GADD45B,
INMT, INPP5E, PTS, ATP10D, ZP3, TULP2, SLC25A20, ACSL3, GSTK1, SCAPER, USP2, FNDC5, G6PC2, TPP2, APOD, ATP5IF1, LAMA5, GOLM2, FAM234A, VSIG2, TMEM86A, DDX3Y, ACOT2, SMAGP, GSTM4,
GALM, WFDC9, SLC35D1, APCS, EPCAM, EPHA7, KEL, AIP, CASP6, TNFSF10, RND2, SERPINA6, FAM13A, MPV17L, HEPH, NFE2L2, NR1H4, GSTO1, SMARCA1, PLEKHB1, ENPP1, HYAL3, ELMO3, SNORD61, SESN1,
PLS1, PSME1, GRIA3, PGA5, TAF1A, NAALADL2, PIGB, SLC40A1, ABHD3, AFM, GLUL, CKM, AKIP1, SMIM3, MGST1, IFI27, PAQR5, GDF10, FOXRED2, NALCN, PLIN3, TMC5, ARSG, ECH1, PCP4L1,
DAZAP2, TUFT1, TBC1D24, DUOX2, GSTM1, TIFA, TMEM209, EPHX2, ALDH1A1, PLA2G5, OCRL, TMX2, ANGPTL1, MAPK13, MAP4K4, GC, CCDC167, WDR72, PLET1, PPP1R1B, EMP2, LIPH, RPRM, PROCR, CCNI,
NDRG2, NOTCH1, C4A, ITM2A, PGF, SGK1, SNHG5, PENK, RO60, SPHK1, GFRA1, FAR2, UNC119, BEX3, MOXD1, SULT1C2, PTDSS1, HMGCS2, TLE6, SLC30A2, TMEM116, CDKL1, OCLN, KRT20, GSTM3,
CLIC6, CD320, MECOM, REG3A, CAPNS1, ST6GAL1, CD81, DHRS11, LDHA, ASRGL1, LCAT, BEST1, CLDN6, GDE1, NOX4, FETUB, FADS3, CHP1, JAK2, CMBL, GSTM2, SULF2, CLDN18, PNPO, OLFML3,
SCX, TMEM47, TM4SF4, PARP11, CD44, MIA, CPQ, SLC7A6, COMMD6, HADHA, TMC7, VSTM4, PLPP3, CACNA1A, CBLIF, AGMO, PTGR1, COX8BP, HSDL2, TRIM50, TLCD1, CILP, DHCR24, WARS1, TMEM205,
ISYNA1, TDH, ENHO, DCTN4, PIGA, PM20D1, ARRDC2, SUCNR1, MMP15, COX17, CCDC68, POR, DDC, PAK6, ABCG8, NIPSNAP3B, FAM81A, GDA, AP4M1, SUSD1, SLC25A4, FKBP5, BST2, SDR9C7, COX7A1,
IGFALS, CD3E, SNX6, AS3MT, GSTM5, VEGFB, PRELID2, TBC1D31, PSME2, GTPBP10, TRIP6, NAT8, AGR2, SLC26A7, SH3BGRL3, RCE1, KCNJ15, PNCK, GPC1
